Organism: Homo sapiens
Source: Enrichr library LINCS L1000 Chem Pert
Set type: genes differentially expressed after treatment with a drug or compound
Resource: https://clue.io/

Up-regulated or higher (45):
- FBLN5 (fibulin 5)
- AKAP12 (A-kinase anchoring protein 12)
- GAS6 (growth arrest specific 6)
- TCN1 (transcobalamin 1)
- CYP1B1 (cytochrome P450 family 1 subfamily B member 1)
- SFRP1 (secreted frizzled related protein 1)
- KRT7 (keratin 7)
- VAT1 (vesicle amine transport 1)
- SPINT2 (serine peptidase inhibitor, Kunitz type 2)
- BEX1 (brain expressed X-linked 1)
- VCAN (versican)
- CX3CL1 (C-X3-C motif chemokine ligand 1)
- DEPP1 (DEPP autophagy regulator 1)
- SERPINB3 (serpin family B member 3)
- KRT14 (keratin 14)
- SH3BGRL (SH3 domain binding glutamate rich protein like)
- ITGB4 (integrin subunit beta 4)
- SOX4 (SRY-box transcription factor 4)
- CLCA2 (chloride channel accessory 2)
- EFNA1 (ephrin A1)
- ITGA3 (integrin subunit alpha 3)
- SLC25A6 (solute carrier family 25 member 6)
- EFNB2 (ephrin B2)
- CITED2 (Cbp/p300 interacting transactivator with ED-rich tail 2)
- MAPK13 (mitogen-activated protein kinase 13)
- TRAPPC6A (trafficking protein particle complex subunit 6A)
- SNX11 (sorting nexin 11)
- TFPI (tissue factor pathway inhibitor)
- SDC4 (syndecan 4)
- RBP1 (retinol binding protein 1)
- TXNIP (thioredoxin interacting protein)
- FEZ1 (fasciculation and elongation protein zeta 1)
- GPX3 (glutathione peroxidase 3)
- SHANK2 (SH3 and multiple ankyrin repeat domains 2)
- NPEPL1 (aminopeptidase like 1)
- PECAM1 (platelet and endothelial cell adhesion molecule 1)
- ALCAM (activated leukocyte cell adhesion molecule)
- EAPP (E2F associated phosphoprotein)
- CD36 (CD36 molecule (CD36 blood group))
- TGM2 (transglutaminase 2)
- ALDH1A3 (aldehyde dehydrogenase 1 family member A3)
- CRABP2 (cellular retinoic acid binding protein 2)
- RAB38 (RAB38, member RAS oncogene family)
- HOXC6 (homeobox C6)
- EFEMP1 (EGF-like fibulin extracellular matrix protein 1)

Down-regulated or lower (47):
- AKR1C1 (aldo-keto reductase family 1 member C1)
- AKR1C2 (aldo-keto reductase family 1 member C2)
- AKR1C3 (aldo-keto reductase family 1 member C3)
- ALDH3A1 (aldehyde dehydrogenase 3 family member A1)
- ASNS (asparagine synthetase (glutamine-hydrolyzing))
- BCAT1 (branched chain amino acid transaminase 1)
- BIN1 (bridging integrator 1)
- CAST (calpastatin)
- CEACAM1 (CEA cell adhesion molecule 1)
- CKAP4 (cytoskeleton associated protein 4)
- CRISP3 (cysteine rich secretory protein 3)
- CSGALNACT1 (chondroitin sulfate N-acetylgalactosaminyltransferase 1)
- CXCL1 (C-X-C motif chemokine ligand 1)
- E2F2 (E2F transcription factor 2)
- ECM1 (extracellular matrix protein 1)
- ENPP1 (ectonucleotide pyrophosphatase/phosphodiesterase 1)
- GRWD1 (glutamate rich WD repeat containing 1)
- HBB (hemoglobin subunit beta)
- IL13RA2 (interleukin 13 receptor subunit alpha 2)
- LCN2 (lipocalin 2)
- LRRC17 (leucine rich repeat containing 17)
- MMP9 (matrix metallopeptidase 9)
- MYBPC1 (myosin binding protein C1)
- N4BP2L2 (NEDD4 binding protein 2 like 2)
- NFATC3 (nuclear factor of activated T cells 3)
- PAK1IP1 (PAK1 interacting protein 1)
- PCDH9 (protocadherin 9)
- PCK2 (phosphoenolpyruvate carboxykinase 2, mitochondrial)
- PCOLCE2 (procollagen C-endopeptidase enhancer 2)
- PFN2 (profilin 2)
- PLEKHM1 (pleckstrin homology and RUN domain containing M1)
- POLR2I (RNA polymerase II subunit I)
- PSPH (phosphoserine phosphatase)
- S100A12 (S100 calcium binding protein A12)
- S100P (S100 calcium binding protein P)
- SLC1A4 (solute carrier family 1 member 4)
- SLC38A1 (solute carrier family 38 member 1)
- SLC7A1 (solute carrier family 7 member 1)
- SORD (sorbitol dehydrogenase)
- SPARCL1 (SPARC like 1)
- TFRC (transferrin receptor)
- TMEM158 (transmembrane protein 158)
- TWIST1 (twist family bHLH transcription factor 1)
- TXNDC9 (thioredoxin domain containing 9)
- UGDH (UDP-glucose 6-dehydrogenase)
- XIST (X inactive specific transcript)
- YARS1 (tyrosyl-tRNA synthetase 1)

Gene list: LJP006 A549 24H-sirolimus-1.11
